MGS1001 Murine C2C12 myotube 12h diff v 0h diff GSE16992
Mus musculus, Enrichr library SysMyo Muscle Gene Sets

Study: GSE16992
Set type: genes differentially expressed in disease samples or models against controls
Resource: http://sys-myo.rhcloud.com/

Up-regulated or higher (116):
- 6720427I07Rik (RIKEN cDNA 6720427I07 gene)
- Actn3 (actinin alpha 3)
- Adamts7 (ADAM metallopeptidase with thrombospondin type 1 motif 7)
- Aif1l (allograft inflammatory factor 1-like)
- Aopep (aminopeptidase O)
- Asb5 (ankyrin repeat and SOCs box-containing 5)
- Atp1a1 (ATPase, Na+/K+ transporting, alpha 1 polypeptide)
- Bcl6 (B cell leukemia/lymphoma 6)
- Bop1 (block of proliferation 1)
- Bysl (bystin-like)
- C1d (C1D nuclear receptor co-repressor)
- C1galt1c1 (C1GALT1-specific chaperone 1)
- Casp12 (caspase 12)
- Ccdc8 (coiled-coil domain containing 8)
- Ccn4 (cellular communication network factor 4)
- Cd82 (CD82 antigen)
- Cdc34 (cell division cycle 34)
- Cdc42bpg (CDC42 binding protein kinase gamma)
- Cdkn1c (cyclin dependent kinase inhibitor 1C)
- Cemip (cell migration inducing protein, hyaluronan binding)
- Cerox1 (cytoplasmic endogenous regulator of oxidative phosphorylation 1)
- Chrnb1 (cholinergic receptor nicotinic beta 1 subunit)
- Chtop (chromatin target of PRMT1)
- Cops2 (COP9 signalosome subunit 2)
- Cryab (crystallin, alpha B)
- Dtx4 (deltex 4, E3 ubiquitin ligase)
- E2f2 (E2F transcription factor 2)
- Eda2r (ectodysplasin A2 receptor)
- Egln3 (egl-9 family hypoxia-inducible factor 3)
- Ehbp1l1 (EH domain binding protein 1-like 1)
- Fam8a1 (family with sequence similarity 8, member A1)
- Fdft1 (farnesyl diphosphate farnesyl transferase 1)
- Fgfr4 (fibroblast growth factor receptor 4)
- Filip1 (filamin A interacting protein 1)
- Fkbp7 (FK506 binding protein 7)
- Flcn (folliculin)
- Gadd45a (growth arrest and DNA-damage-inducible 45 alpha)
- Gadd45b (growth arrest and DNA-damage-inducible 45 beta)
- Ghr (growth hormone receptor)
- Gpc1 (glypican 1)
- Gprc5c (G protein-coupled receptor, family C, group 5, member C)
- Hes6 (hairy and enhancer of split 6)
- Hgh1 (HGH1 cochaparone)
- Hspbp1 (HSPA (heat shock 70kDa) binding protein, cytoplasmic cochaperone 1)
- Hyal2 (hyaluronoglucosaminidase 2)
- Il12a (interleukin 12a)
- Inppl1 (inositol polyphosphate phosphatase-like 1)
- Ip6k3 (inositol hexaphosphate kinase 3)
- Itga7 (integrin alpha 7)
- Itgb5 (integrin beta 5)
- Ivns1abp (influenza virus NS1A binding protein)
- Jph2 (junctophilin 2)
- Klhdc10 (kelch domain containing 10)
- Klhl30 (kelch-like 30)
- Lifr (LIF receptor alpha)
- Lincmd1 (long intergenic non-protein coding RNA of muscle differentiation 1)
- Lmcd1 (LIM and cysteine-rich domains 1)
- Ltv1 (LTV1 ribosome biogenesis factor)
- Medag (mesenteric estrogen dependent adipogenesis)
- Mest (mesoderm specific transcript)
- Mfap3l (microfibrillar-associated protein 3-like)
- Mllt11 (myeloid/lymphoid or mixed-lineage leukemia; translocated to, 11)
- Mmp15 (matrix metallopeptidase 15)
- Mob2 (MOB kinase activator 2)
- Msmo1 (methylsterol monoxygenase 1)
- Mss51 (MSS51 mitochondrial translational activator)
- Nid2 (nidogen 2)
- Nptx1 (neuronal pentraxin 1)
- Nsun2 (NOL1/NOP2/Sun domain family member 2)
- Ntn4 (netrin 4)
- Olfml2b (olfactomedin-like 2B)
- Pex19 (peroxisomal biogenesis factor 19)
- Pkig (protein kinase inhibitor, gamma)
- Pla2g15 (phospholipase A2, group XV)
- Plxna1 (plexin A1)
- Pmepa1 (prostate transmembrane protein, androgen induced 1)
- Popdc3 (popeye domain containing 3)
- Porcn (porcupine O-acyltransferase)
- Psmb10 (proteasome (prosome, macropain) subunit, beta type 10)
- Psmc3 (proteasome (prosome, macropain) 26S subunit, ATPase 3)
- Psmc6 (proteasome (prosome, macropain) 26S subunit, ATPase, 6)
- Ptgis (prostaglandin I2 (prostacyclin) synthase)
- Purb (purine rich element binding protein B)
- Rb1 (RB transcriptional corepressor 1)
- Rbm3 (RNA binding motif (RNP1, RRM) protein 3)
- Rin1 (Ras and Rab interactor 1)
- Rpl5 (ribosomal protein L5)
- Rrad (Ras-related associated with diabetes)
- Rrn3 (RRN3 RNA polymerase I transcription factor homolog (yeast))
- Rrs1 (ribosome biogenesis regulator 1)
- Rsrp1 (arginine/serine rich protein 1)
- Rtl3 (retrotransposon Gag like 3)
- Saysd1 (SAYSVFN motif domain containing 1)
- Scx (scleraxis scleraxis bHLH transcription factor)
- Sema3c (sema domain, immunoglobulin domain (Ig), short basic domain, secreted, (semaphorin) 3C)
- Sema3d (sema domain, immunoglobulin domain (Ig), short basic domain, secreted, (semaphorin) 3D)
- Sh3bgr (SH3-binding domain glutamic acid-rich protein)
- Shb (src homology 2 domain-containing transforming protein B)
- Slc29a1 (solute carrier family 29 (nucleoside transporters), member 1)
- Slc40a1 (solute carrier family 40 (iron-regulated transporter), member 1)
- Smyd1 (SET and MYND domain containing 1)
- Spg21 (SPG21, maspardin)
- Spryd7 (SPRY domain containing 7)
- Stk17b (serine/threonine kinase 17b (apoptosis-inducing))
- Sumf1 (sulfatase modifying factor 1)
- Tesk1 (testis specific protein kinase 1)
- Thoc1 (THO complex 1)
- Tmem278 (transmembrane protein 278)
- Tor2a (torsin family 2, member A)
- Traf4 (TNF receptor associated factor 4)
- Trp53inp2 (transformation related protein 53 inducible nuclear protein 2)
- Vgll3 (vestigial like family member 3)
- Zfas1 (zinc finger, NFX1-type containing 1, antisense RNA 1)
- Zfp346 (zinc finger protein 346)
- Zfp383 (zinc finger protein 383)
- Zfp521 (zinc finger protein 521)
